# GPR146 knockdown 96h HCC515

Organism: Homo sapiens
Source: Enrichr library L1000 Kinase and GPCR Perturbations
Set type: genes differentially expressed after knockdown, knockout, mutation or overexpression of the named gene
Resource: https://clue.io/

Up-regulated or higher (300):
GAGE1, SCN3B, TESPA1, VPS50, OR2H1, TPTE, TCP1, PTBP3, SLCO1A2, KDM4B, LYRM2, C22orf46P, PRSS23, B3GALT1, NR0B1, EFNB1, TMEM165, KLK15, ZNF205-AS1, WDR5B, CD79B, ANKRD34C, COQ2, CST6, SELENOT,
SCN7A, DMP1, COL1A2, SGCB, SPATA31F2P, DLGAP5, ANAPC10, RNF32, REG1CP, SPTLC1, KAT7, PPP2R1B, BTG4, ZNF571, APTX, PDE4D, ZNF407, NAALAD2, DYNC1I1, ZNF518A, CEBPZ, LOC100506162, APOBEC3C, MEAK7, FLJ11292,
INVS, MARCHF7, IQCE, LECT2, MAST1, TLE6, RFPL3S, ZNF442, GYPE, NUDT4, KLHL9, B3GNT2, ZNF157, SIRT1, CRYM, VWA1, PHF20, NME8, FRYL, LMF1, CABYR, CADPS, CAPN7, PAK1, ZNF749,
CRY2, OR2S2, RCL1, MPL, ZNF507, KATNA1, NBR1, SOX1, TFDP2, ZNF480, GABPB1-IT1, LPL, HSD3B1, GFRA2, SYNGR3, GNRH2, PPP4R4, DOCK9, SLC6A2, NOP14-AS1, TXLNG, CDCA8, LPA, HDAC11, NPBWR2,
SCN11A, CRYBG2, NMB, SOX14, MLLT10, TESMIN, HSPA14, H4C8, CCDC15, TBC1D30, KCNV2, DOCK3, GATA3, NRXN1, SLC2A9, XCR1, BLZF1, ATP6AP2, JRK, IBA57, ICOSLG, FAR2, NOP16, HMCES, GRK4,
POLR1F, PAK2, MORC1, TTLL5, CDK7, FASLG, ADAM3A, SLC5A2, CASKIN2, MKRN3, ATXN3, NUDT13, ZNF695, SLC5A12, SMARCC2, NECAB2, VPS4B, FOXO3, LRRC3, DKK4, ACVR2B, MRTFA, FRMD4A, FHIT, LOC1720,
ADARB2, SPATA2, OVOL1, UBTF, DDX4, PAK5, CCDC134, SSX7, MAGEB4, AP4E1, CALM2, FBXO24, SLC30A1, S1PR1, HSPA1A, CT55, ERICH1, TULP4, RBMS2, OPRM1, RBMXL2, DIAPH3, HECTD4, TG, NPR3,
TBXA2R, CTNNAL1, AP5S1, GPR32, ADAM18, ADGB, C10orf88, PCSK2, CCDC144A, BPNT1, DOCK5, SOCS5, DNMT3L, C1R, GTPBP10, DDC, ARHGEF26, SLC4A1AP, CAND1, GRIA4, LRRC1, MSH4, ACSM1, GDF15, TEX13A,
ERMP1, DRICH1, HOXA10, GAPDHS, LTF, L3MBTL1, PIN1P1, LOC100507397, LOC100130331, NRG1, BCL3, SYNCRIP, PRM2, PI15, DPY19L2P2, ABCB8, TASOR, SQOR, HAPLN2, SPATA6L, ACSBG2, ADAM29, OR12D2, PKD1P1, RAB5A,
ANKRD7, RADX, KCTD5, NMD3, RSU1, PEAK1, SLC19A3, OR3A1, KDM4D, FAM86C1P, NSD3, FSHB, PTTG2, DZANK1, AMPD3, F7, PREPL, SYCE1L, NOL6, SCFD1, MLNR, CLDN16, DHRS7, ADAMTS20, DEFB126,
RPL26, EFCAB11, HOXB13, PITPNA, NPRL3, PLA2G2D, YAF2, SETD5, CT62, NAB1, ALG8, SHOX2, TSSK1B, CFAP45, NPFF, CDKN2AIP, THNSL1, UBQLN3, MCF2L-AS1, CLEC7A, ABCB6, TEKT2, MT3, CNGA3, UMOD,
USP4, RNF17, PGK2, TNNI3K, RNF6, PSME2, LIPE, PTPN6, TNP2, MRGBP, RAB9BP1, PPIAL4A, TRMT9B, SKA1, NME5, MCFD2, ISOC2, KRTAP4-7, ZNF574, PLIN3, UPF3B, SLC7A6, ZPBP, MYH15, NBR2

Down-regulated or lower (300):
ABCA5 ACAA2 ADGRB3 ADGRE3 ADTRP ALKBH4 APBB1 APOBEC2 ARB2A ARHGAP1 ARHGAP24 ARHGEF15 ARMC7 ARMCX4 ASCL3 ASH1L ASIC4 ATF7 ATP1A1 ATP6AP1 ATP6V0E2 ATXN7L1 BAIAP3 BEND5 BRD7P3
C13ORF41 C1orf21 C3orf36 CACNA1I CACNG5 CASR CCR6 CD63 CDC37L1 CDC42EP4 CDC45 CDKL5 CEACAM21 CEBPB CENPM CFAP410 CHRM4 CHRNE CLDN5 CMA1 COPG1 COX10 COX11 CPAP CPLX2
CPS1 CRYBA4 CUTA CUX1 CXCR1 CYP2C18 CYP2C9 CYTH3 DAP DAZAP1 DCLK2 DGCR5 DHX35 DIO2 DNMT3B DRD2 DYNC1H1 DYRK1A E2F1 EPO EVX1 FABP2 FAM168B FAM204A FAM20B
FASTK FGF6 FHL3 FKBP15 FLNC FMO6P FNDC3A FOXN1 FOXN3-AS2 FRMD8 FSTL4 GABRA4 GEMIN7 GJD2 GLI3 GLP2R GMEB1 GNB1L GNL3LP1 GOLGA2P5 GOLGB1 GPR107 GPR25 GPR3 GPR75
GPSM2 GPX5 GRB10 GRIN2B GRM7 GSK3A GSN-AS1 GYPB GYS2 H2BC3 H3-3B HACL2 HAMP HIPK1 HLA-DOA HOXB3 HOXD9 HTR1A HUNK IGH IGHG1 IL25 INO80B INTS5 ITPKB
KBTBD4 KCNA10 KCNH4 KCTD2 KIF1C KIR2DL1 KLF15 KSR1 KYAT1 LAMA4 LANCL2 LILRA5 LINC00652 LINC02249 LLPH LOC100131510 LOC57399 LOC729164 LOC79999 LRCH3 MACROH2A1 MAP2K5 MAP3K10 MAP3K13 MAST2
MCTP2 MED27 METTL22 MFNG MMUT MOCS3 MORC3 MPHOSPH10 MR1 MRC2 MRPL58 MRPS14 MRS2 MSRA MUC6 MYL10 MYLK3 NABP2 NACC2 NDUFA9 NFATC1 NIN NPHP1 NPY6RP NR2E1
NRP2 NTN3 OCA2 OGN OPA1 OR12D3 OR1A1 OR5I1 OSBP2 PATJ PCDH1 PCDHA2 PCDHB1 PDE3A PDLIM7 PFKFB4 PGCKA1 PGPEP1 PIK3C3 PLEKHA5 PLEKHB2 PNPLA2 POLG POU6F1 PPIB
PPP1R26 PRDM11 PRKAR1B PRKCD PRRG3 PSG11 PSG9 PTPN1 PTPN2 PVT1 PXMP4 QPCTL R3HDM4 RAB28 RAD54L2 RAPGEF1 RBPJL RGSL1 RHBDF2 RHO RLBP1 RNLS ROM1 RPL28 RPL3
RPL30 RPL32 RPS13 RPS14 RPS27 RREB1 RXRB SAMHD1 SAP130 SCAND1 SCAND2P SDF2 SEMA6C SFT2D2 SIGLEC7 SKAP1 SLC15A3 SLC19A1 SLC19A4P SLC25A4 SLC35F6 SLC7A4 SLC8A1 SMIM2 SND1
SOCS3 SORCS3 SOX2 SOX5 SP4 SPAG7 SPRY2 SPTB SPTLC2 SQSTM1 ST3GAL2 SYT12 TAAR5 TACR2 TAT TBKBP1 TCF15 TFAM THBS4 TLE1 TLL2 TMEM123 TMEM14A TMEM160 TMEM238L
TMEM63A TMOD1 TNFRSF12A TPSG1 TRAIP TREX1 TRIL TTC38 TTLL3 TUB UQCRC2 VPS13D VPS26C VPS41 WASL WDCP WRNIP1 ZC3H7B ZER1 ZNF174 ZNF460 ZNF493 ZNF550 ZNF79 ZZEF1
